CRCGN013_HEPG2_24H:M22
Homo sapiens, Harmonizome dataset Carcinogenome Chemical Perturbation Carcinogenicity Signatures

diisononyl phthalate 5.0 um perturbation at 24 h in HEPG2 (Carcinogenome)

Set type: small molecule perturbation
Association: gene-small molecule perturbation associations by differential expression of gene following small molecule perturbation
Measurement: gene expression by L1000 assay

Increased expression (18):
STIMATE, MYLK, E2F2, ABCC5, CHN1, GSTZ1, NOSIP, XPNPEP1, LCN2, PPARG, EPHA3, JADE2, NUDT9, EPN2, RRS1, GPATCH8, SRC, FOXJ1

Decreased expression (26):
TLCD3A, NT5DC2, DNAJA3, TUBB6, PPP2R3C, LDHD, AKR7A2, CNDP2, EIF5, TRAPPC3, HSD17B11, TARBP1, AKR7A3, UBE3C, AZGP1, RGS2, WRN, NRIP1, ST6GALNAC2, HMG20B, CCNB2, SH3GL2, TLR4, PRUNE2, STX12,
DHRS7
